LJP005 HS578T 3H-CGP-60474-3.33
Homo sapiens, Enrichr library LINCS L1000 Chem Pert

Set type: genes differentially expressed after treatment with a drug or compound
Resource: https://clue.io/

Up-regulated or higher (62):
TESC SCD FKBP1B TMEM14B UROS TMEM47 QPRT ALDH3A2 MAN1A1 ST6GALNAC4 OSBPL9 HS2ST1 SEL1L3 SLC37A4 ITM2A RCN2 GPM6A EIF2S3 PRAME RUBCNL GUSBP3 SEC23A LTBP3 SFTPB CTSH
ITM2C RHOQ COL6A3 MAGEA3 CRLF1 NREP KCNMA1 SERPINE2 RARRES2 CYFIP2 ASAH1 CFB EIF5A HLA-DQA1 IGFBP2 PRKCI TPGS2 GSAP SULT1A1 ALDH2 PAPSS1 GDE1 CTSZ LTA4H DCAF6
FGFR4 COL3A1 WIF1 IFI6 PSPH GALNT12 TNNT1 SEMA3C CP FOLR1 GNB5 ATP2B4

Down-regulated or lower (173):
ADAMTS1, ADM, AMOTL2, ANXA1, APOLD1, ARL4C, ATF3, AURKA, AZGP1, BAG3, BAMBI, BAZ1A, BCL10, BCL6, BMP2, BTG1, BTG2, CCN1, CCNE2, CCNF, CCNL1, CD24, CD55, CDC25A, CDC42EP4,
CDCA4, CDKN1B, CEBPB, CHIC2, CITED2, CXCL14, CXCL8, DDIT4, DDX3Y, DEPP1, DLX2, DNAJB1, DNAJC6, DNTTIP2, DST, DUSP1, DUSP5, DUSP6, EDN1, EFNA1, EGR2, EGR3, ETS2, FASTKD5, FOSL1,
FZD7, GABRP, GADD45A, GADD45B, GARRE1, GBP1, GDF15, GEM, GSPT2, GTF2B, HES1, HILPDA, HMOX1, HOXA5, HSPA6, ID1, ID3, IER2, IER3, IER5, INSIG1, ISG20L2, JAG1, JMJD6, JUN,
JUNB, JUND, KAT6A, KBTBD2, KDM3A, KLF10, KLF4, KLHL21, KLK10, KLK11, KLK5, KRT14, KRT15, KRT6B, LDLR, MAFB, MAFF, MARCKS, MAT2A, MCL1, MED17, MYC, NAMPT, NCK1, NFIL3,
NFKBIA, NPAT, NRN1, NUP62, NXT1, PFKFB3, PHLDA1, PHLDA2, PPIF, PROM1, PTX3, RBM15, RHOB, RIN2, RND3, RNF19B, RPP38, RREB1, RSBN1, S100A12, S100A8, SAP30, SASH1, SCGB1D2, SCGB2A1,
SCGB2A2, SDC4, SERPINB2, SERTAD2, SFRP1, SGK1, SIK1, SLC19A2, SLC20A1, SLC2A3, SLC38A2, SLC39A14, SLC5A3, SLC6A14, SOX4, SOX9, SPHK1, SPOCK1, SPRY2, SRGN, STC2, STK17A, SUV39H1, SYNJ2, TACSTD2,
TBX3, TENT5A, TFAP2A, TFAP2C, TGFBR3, TGIF1, TICAM1, TIMM9, TIPARP, TLR4, TM4SF1, TSC22D2, TUFT1, UTP25, VEGFA, WEE1, WNT5A, XBP1, YTHDF1, ZFP36, ZFP36L1, ZFP36L2, ZNF217
